# TNFRSF18

Organism: Homo sapiens
Source: CM4AI KOLF21J CRISPRi Gene Perturbation Atlas, Harmonizome

Up-regulated genes (248):
CLEC4G, NBPF19, DNASE1L2, CMBL, CALHM5, NT5DC4, UTS2R, ANKRD62, S100A12, HSBP1L1, C5AR2, PLA2G12B, RETNLB, ABCC9, BEST3, HTR2A, POTEA, SRGN, NARS2, NPIPB2, PRDM12, TBPL2, ABCA8, DMP1, TPPP2,
SV2A, DNAH8, GATA2, SPEM1, PLD6, DRP2, GPR75, EMC1, FOXL1, EPX, TAS2R50, EGR2, CYP3A4, ARMH2, PCDHB6, GDF9, SAMD15, LRTM3, UGT1A7, PTPN7, SERPINE3, CTSE, TMEM217, DEFB108B, B4GALNT1,
SLC16A7, IGFL3, ABRA, H2BC3, GAA, CDKN2A, ANO3, SHCBP1L, GUCA1C, TKTL1, KCNJ1, BPIFA2, CFHR3, ZNF208, LRRC74B, TRIM55, NLRP14, SOCS7, PUM2, DMRT1, CD1C, ARMH1, TAOK1, TLR6, ICAM2,
MAGEA10, MCHR1, OR1C1, NHSL2, LAMP3, PADI6, SMIM9, GPR35, VSX1, PTH1R, MIA, ABCD2, CFAP99, TRIM42, RASL10A, TTC17, KLHL41, CFB, CYSLTR1, KBTBD12, PRICKLE2, HS2ST1, CEMP1, TAF7L, PLCH1,
DNASE1L3, WNT9A, H1-8, ALAS1, PLA1A, CLEC2A, PDZRN4, APOF, GNGT2, R3HDML, C9orf40, LCNL1, CARF, KLK15, SLC5A1, CGA, PLA2G4E, KHDC3L, TMEM184A, BCL2A1, PPEF2, TRIM11, ABCG8, VN1R2, IFNGR1,
GC, ANG, PNMA8C, TPRX1, SLC25A13, CARD9, GRAP, CCDC148, GH1, POMC, CCN2, ZNF224, SLC34A2, CFAP47, NR1H3, SP5, ISCU, PPP1R7, RIMBP2, PSCA, FAM180A, CLEC16A, DRD5, PHGR1, CLCN5,
RAB2A, CPLX4, BTBD16, NLRP10, IL2RB, KCNN4, HTR1E, PFN4, LAMP2, CFAP45, FCER1G, OIT3, GNAT3, CLEC14A, CEACAM6, ABCA13, SUN3, TBC1D26, SLC30A4, ZC2HC1B, P2RY13, CASQ2, LCP1, TREX2, CLPTM1L,
WFDC9, EREG, CD80, CALR3, TUBB8, RFX6, FBN1, PTGS2, FAM187B, FAM240A, DEFB124, RGS8, CCDC7, C22orf31, ALOXE3, ADAM18, MSLN, IL21R, RPE65, C8B, ARRDC5, YAP1, SLC47A1, SPANXD, SLAMF1,
SAA1, RNF113B, KCNK3, GPX5, ALB, LCT, CRYAA, WDR97, UCN3, BIRC7, PRR35, CCR3, TBC1D5, GBA3, EGR3, LOC107986837, TBL1XR1, ISLR, SPMIP6, EMCN, SLC22A16, TSPAN32, NANOGP8, MRC2, ANKRD33,
IRX5, BCO1, MINAR2, PNOC, SLC17A1, LYLDT1, DEFB107B, ANXA8, AKAP3, PARVG, AKAP7, PDIA4, DCPS, BCAM, THEM5, NT5DC2, PDC, OR9Q1, P2RY11, CYP2A6, ZNF606, MROH2A, IHO1
